# 4d butylated hydroxyanisole

Organism: Rattus norvegicus
Source: Enrichr library TG GATES 2020
Set type: genes differentially expressed in rat or human cells and tissues after a compound
Resource: https://toxico.nibiohn.go.jp/english/

Genes (438):
2610008E11Rikl, Abcb1a, Abcb6, Abcc3, Abcc4, Abcg5, Abcg8, Abhd1, Abi3bp, Abtb3, Acad10, Acat1, Dap, Aco2, Acp3, Acsl3, Acsm2, Adamts9, Adh1c, Adora1, Adora2b, Adra2b, Afm, Aig1, Ak4,
Akr1b15, Akr1b7, Akr1c3, Akr7a3, AKR7A5, Alas2, Aldh1a1, Aldh1a7, Aldh1b1, Aldh1l1, Alox15, Anapc2, Ankrd37, Anxa7, Aox1, Apoa4, Aqp11, Aqp7, Aqp8, Arhgdia, Arhgef28, Arl6ip1, Armc9, Arpp19, Arsb,
Arsl, Asb5, Asns, Tat, Atf4, Atp5if1, Atp8b4, Avpi1, Avpr1a, Bckdk, Bet1l, Bgn, Bhlha15, Bmf, Bnip3, Btbd1, C11h21orf91, Ca3, Cabcoco1, Cadm1, Calr3, Caprin2, Cask, Cavin3, Ccl21,
Ccnb1, Ccnd1, Cd99, Cdc25b, Cdc50b, Ceacam1, Cebpz, Cgref1, Chd1l, Chmp4c, Cidea, Cimap1b, Cimip3, Cisd2, Cish, Cklf, Cldn10, Clic2, Clmb, Cmtm6, Coa4, Coa5, Col3a1, Comtd1, Copz2,
Coro6, Creg1, Creld1, Crem, Crot, Crppa, Cryl1, Csrp1, Ctf1, Cth, Ctps2, Cxcl12, Cxcl9, Cyfip2, Cyp17a1, Cyp2d4, Cyp2t1, Cyp2u1, Cyp3a9, Cyp4f6, Cyp8b1, Cystm1, Dab1, Dclre1b, Ddhd1,
Ddit4, Decr1, Diablo, Dio1, Dph5, Duoxa1, Dusp1, Ech1, Eci1, Ecscr, Eef1e1, Efna5, Egr1, Lbp, Eif4ebp1, Elapor1, Elovl5, Epcam, Ephx1, Erg28, Exosc5, Ezh2, Fabp2, Fabp4, Fam151b,
Fbln5, Fcna, Fgf21, Fkbp11, Fkbp8, Fmo1, Fmo5, Foxn3, Gaa, Gadd45g, Galk1, Galnt1, Gas5, Gbp7, Gcdh, Gclc, Gclm, Ggt1, Ggt5, Ghrl, Gjb2, Glcci1, Glyatl2, GM13377, Gmppb,
Gna12, Gna14, Gnl3, Golph3l, Gpld1, Gprc5c, Gpt, Gria3, Gse1, Gsr, Gstm1, Gsta3, Gsta4, Gstm4, Gstm7, Gstp1, Gstt1, Gstt3, Gulo, H1f0, H6pd, Hao2, Hbb-b1, Hcfc2, Hdac2, Hhex,
Hibch, Hmgcr, Hmox1, Hnrnpa2b1, Hprt1, Hsd11b2, Hspa4l, Htatip2, Id1, Id4, Ier2, IGF1SL2, Igfals, Igfbp3, Inhba, Inhbc, Insig2, Irf2bp2, Isg20, Isyna1, Itga6, Kcnj15, Kiaa0040, Klf3, Kxd1,
Kyat1, Kynu, L3mbtl2, Ldhd, Lect2, Lgalsl, Lgsn, Lims2, Lipc, LOC100912002, LOC100912602, LOC102547700, LOC102554026, LOC134484068, LOC501038, Lox, Lrat, Lrp2, Lrp3, Lrp5, Lyrm2, Lysmd2, Macrod1, Manba, Map4k4,
Mcf2l, Mcm10, Mcrip2, Mdm2, Me1, Mgst2, Micu2, Mkrn1, Mmd2, Mmp2, Mro, Mrpl50, Mthfsd, Mtmr7, Mup4l1, Nampt, Nap1l1, Nectin2, Nectin3, Neu2, Nif3l1, Nim1k, Noa1, Nol8, Npas2,
Nqo1, Nr1d2, Nrep, Nrg1, Nt5dc2, Nt5e, Nudt6, Nupr1, Nutf2, Olr59, Onecut1, Pabpc4, Pamr1, Paqr9, Pck1, Pck2, Pcsk6, Pdgfrb, Pelo, Phgdh, Phlda3, Pi4ka, Pigt, Pklr, Pla1a,
Pla2g12a, Plaat3, Pmm1, Pold4, Polg2, Polr1e, Polr3g, Ppan, Ppcs, Ppl, Ppp1r3b, Ppp2r1b, Pprc1, Prcp, Psat1, Psma7, Psmb8, Pter, Ptgr1, Ptprf, Pxdn, R3hdm2, Rab1b, Rab3d, Rb1,
Rbfa, Rbp2, Rbp7, Rcan2, Reep5, Reep6, Rmdn2, Rprm, Rps24, Rtn4ip1, Scd, Scpep1, Sds, Selenbp1, Serpina6, Serpine2, Sesn2, Sez6, Sik2, Simc1, Slc13a3, Slc13a4, Slc16a7, Slc17a1, Slc17a3,
Slc20a1, Slc22a30, Slc22a8, Slc25a15, Slc26a1, Slc34a2, Slc35e3, Ca1, Slc48a1, Slc4a1, Slc66a3, Slc6a6, Slc6a9, Slco1a4, Slco1a6, Slco1b2, Snx10, Spg7, Srxn1, St8sia1, Stac3, Steap3, Stmn3, Stn1, Styxl1,
Sugct, Sult1c2a, Sult1c3, Sult2b1, Tango2, Tbc1d14, Tcea3, Tef, Tent5c, Tfpi, Tfrc, Thoc5, Thop1, TIC1, Ticam1, Timm10b, Tk1, Tle3, Tmed3, Tmem106b, Tmem150c, Tmem164, Tmem205, Tmem33, Tmem37,
Tmem39a, Tmem97, Tnfrsf9, Tnfsf13, Tob2, Top2a, Traf6, Trib3, Trim24, Trim54, Trim59, Tsc22d1, Tsc22d3, Tspyl4, Txnrd1, Ube2c, Ugdh, Ugp2, Ugt2b1, Ugt2b34l1, Ugt2b7, Upb1, Vbp1, Vwa8, Wfdc3,
Wsb1, Xpnpep2, Xtbd1, Yipf2, Yrdc, Ythdf2, Zfand2a, Zfp317, Zfp618, Zmiz2, ZNF436, Zpr1
